Organism: Homo sapiens
Source: Enrichr library LINCS L1000 Chem Pert
Set type: genes differentially expressed after treatment with a drug or compound
Resource: https://clue.io/

Up-regulated or higher (95):
EAF2, NPAS2, IPO7, ZXDB, ACAA2, PRR14, CCL2, NR2E3, ITPR1, KCND3, GATA2, KLHDC8A, P2RY2, DSN1, HUS1, ZWILCH, NBR1, ERLIN1, CASP1, PGM5, P2RY14, NCR3, KLHL20, LOX, MLEC,
NOLC1, PCNA, DNMT1, IL16, CLIP1, PYCR3, NOX4, ASB4, KATNA1, ZXDC, JPT2, TBC1D1, PRAF2, MAP2K2, GINS3, NPHP4, PPIC, PTGDR, CNOT6, KAZN, SFRP1, PREPL, XK, NR4A2, HUNK,
MTMR7, KNG1, SPAG1, KCTD12, DCAF11, DNAJC6, ZWINT, CLCNKB, RBCK1, SYNRG, PVR, SNHG20, CEP104, ETF1, ATP1B1, UBR7, PTMA, CRIPT, NPTN, MT1G, ADGRE5, NR4A3, ITGB1BP1, TCEAL4, KAT8,
IDH1, IL13RA1, IDH3A, YRDC, CDC14A, TAF6, AAGAB, DPF2, CLINT1, EXT1, IFT81, SHTN1, MEIS3P1, KIF17, UBE3C, BIN3, CCHCR1, CDK10, ITGA2B, ABHD6

Down-regulated or lower (39):
- AK2 (adenylate kinase 2)
- ASGR2 (asialoglycoprotein receptor 2)
- AMT (aminomethyltransferase)
- AMZ2 (archaelysin family metallopeptidase 2)
- CYP3A43 (cytochrome P450 family 3 subfamily A member 43)
- ATRX (ATRX chromatin remodeler)
- ADCK2 (aarF domain containing kinase 2)
- TMEM94 (transmembrane protein 94)
- ABCC3 (ATP binding cassette subfamily C member 3)
- ANO1 (anoctamin 1)
- CIB2 (calcium and integrin binding family member 2)
- GATA3 (GATA binding protein 3)
- GABRA4 (gamma-aminobutyric acid type A receptor subunit alpha4)
- CACNG4 (calcium voltage-gated channel auxiliary subunit gamma 4)
- TBC1D31 (TBC1 domain family member 31)
- AKR1C1 (aldo-keto reductase family 1 member C1)
- SLC25A16 (solute carrier family 25 member 16)
- GINS1 (GINS complex subunit 1)
- HEATR1 (HEAT repeat containing 1)
- BGN (biglycan)
- CLDN7 (claudin 7)
- APBB2 (amyloid beta precursor protein binding family B member 2)
- UTP25 (UTP25 small subunit processome component)
- DKC1 (dyskerin pseudouridine synthase 1)
- MYLK (myosin light chain kinase)
- EPB41L2 (erythrocyte membrane protein band 4.1 like 2)
- CEP135 (centrosomal protein 135)
- CD40 (CD40 molecule)
- ASPHD1 (aspartate beta-hydroxylase domain containing 1)
- CDK6 (cyclin dependent kinase 6)
- ANO2 (anoctamin 2)
- SPATA7 (spermatogenesis associated 7)
- EHMT1 (euchromatic histone lysine methyltransferase 1)
- ATXN7L1 (ataxin 7 like 1)
- CYP2J2 (cytochrome P450 family 2 subfamily J member 2)
- ARHGAP35 (Rho GTPase activating protein 35)
- CACNB2 (calcium voltage-gated channel auxiliary subunit beta 2)
- CCL5 (C-C motif chemokine ligand 5)
- CCDC92 (coiled-coil domain containing 92)

Gene set: CPC017 A549 6H-deoxyandirobin lactone-10.0
